Organism: Homo sapiens
Source: Enrichr library LINCS L1000 Chem Pert
Set type: genes differentially expressed after treatment with a drug or compound
Resource: https://clue.io/

Up-regulated or higher (77):
- PLSCR2 (phospholipid scramblase 2)
- STK10 (serine/threonine kinase 10)
- CHRNB1 (cholinergic receptor nicotinic beta 1 subunit)
- TRIM13 (tripartite motif containing 13)
- GNB5 (G protein subunit beta 5)
- ATP5MG (ATP synthase membrane subunit g)
- CBFA2T2 (CBFA2/RUNX1 partner transcriptional co-repressor 2)
- ATP6V1E1 (ATPase H+ transporting V1 subunit E1)
- SMYD3 (SET and MYND domain containing 3)
- HIGD1B (HIG1 hypoxia inducible domain family member 1B)
- KLHL9 (kelch like family member 9)
- SLC29A1 (solute carrier family 29 member 1 (Augustine blood group))
- NAXD (NAD(P)HX dehydratase)
- FAM53C (family with sequence similarity 53 member C)
- NOP14-AS1 (NOP14 antisense RNA 1)
- MTERF4 (mitochondrial transcription termination factor 4)
- CA12 (carbonic anhydrase 12)
- EP400 (E1A binding protein p400)
- CPNE3 (copine 3)
- RALGDS (ral guanine nucleotide dissociation stimulator)
- OR10J1 (olfactory receptor family 10 subfamily J member 1)
- EDNRB (endothelin receptor type B)
- BATF (basic leucine zipper ATF-like transcription factor)
- ATP2B2 (ATPase plasma membrane Ca2+ transporting 2)
- PPP1R14B (protein phosphatase 1 regulatory inhibitor subunit 14B)
- TOR1AIP1 (torsin 1A interacting protein 1)
- GCFC2 (GC-rich sequence DNA-binding factor 2)
- CLEC11A (C-type lectin domain containing 11A)
- HUS1 (HUS1 checkpoint clamp component)
- NCR3 (natural cytotoxicity triggering receptor 3)
- EIF3A (eukaryotic translation initiation factor 3 subunit A)
- CLTA (clathrin light chain A)
- SQLE (squalene epoxidase)
- DSG2 (desmoglein 2)
- GULP1 (GULP PTB domain containing engulfment adaptor 1)
- ACTN2 (actinin alpha 2)
- PTK2B (protein tyrosine kinase 2 beta)
- NOTCH1 (notch receptor 1)
- CMPK1 (cytidine/uridine monophosphate kinase 1)
- ABCD3 (ATP binding cassette subfamily D member 3)
- DUSP7 (dual specificity phosphatase 7)
- SPP1 (secreted phosphoprotein 1)
- CDK4 (cyclin dependent kinase 4)
- ARPC4 (actin related protein 2/3 complex subunit 4)
- POLD4 (DNA polymerase delta 4, accessory subunit)
- GLRX (glutaredoxin)
- C5 (complement C5)
- SNTB2 (syntrophin beta 2)
- ITGB3 (integrin subunit beta 3)
- C6orf62 (chromosome 6 open reading frame 62)
- ARHGAP28 (Rho GTPase activating protein 28)
- SRGN (serglycin)
- ATP2A3 (ATPase sarcoplasmic/endoplasmic reticulum Ca2+ transporting 3)
- SEC61A2 (SEC61 translocon subunit alpha 2)
- COMMD4 (COMM domain containing 4)
- MYDGF (myeloid derived growth factor)
- GUCY1B2 (guanylate cyclase 1 soluble subunit beta 2 (pseudogene))
- TM4SF1 (transmembrane 4 L six family member 1)
- WIPF2 (WAS/WASL interacting protein family member 2)
- CDC42 (cell division cycle 42)
- WWOX (WW domain containing oxidoreductase)
- GUCY1B1 (guanylate cyclase 1 soluble subunit beta 1)
- ILK (integrin linked kinase)
- FBXL12 (F-box and leucine rich repeat protein 12)
- TMX1 (thioredoxin related transmembrane protein 1)
- CHRDL1 (chordin like 1)
- EDA (ectodysplasin A)
- KIF1B (kinesin family member 1B)
- MAP7D3 (MAP7 domain containing 3)
- ABR (ABR activator of RhoGEF and GTPase)
- CIZ1 (CDKN1A interacting zinc finger protein 1)
- CBLL1 (Cbl proto-oncogene like 1)
- HSPH1 (heat shock protein family H (Hsp110) member 1)
- C11orf71 (chromosome 11 open reading frame 71)
- MAP2K2 (mitogen-activated protein kinase kinase 2)
- MTMR7 (myotubularin related protein 7)
- CCHCR1 (coiled-coil alpha-helical rod protein 1)

Down-regulated or lower (69):
- ABCA5 (ATP binding cassette subfamily A member 5)
- ABCA6 (ATP binding cassette subfamily A member 6)
- ADAM22 (ADAM metallopeptidase domain 22)
- ADAM23 (ADAM metallopeptidase domain 23)
- AHNAK (AHNAK nucleoprotein)
- AKR1B1 (aldo-keto reductase family 1 member B)
- ALOX5AP (arachidonate 5-lipoxygenase activating protein)
- ALX3 (ALX homeobox 3)
- AMACR (alpha-methylacyl-CoA racemase)
- API5 (apoptosis inhibitor 5)
- AQP1 (aquaporin 1 (Colton blood group))
- ARHGAP33 (Rho GTPase activating protein 33)
- ARPC2 (actin related protein 2/3 complex subunit 2)
- ASIC2 (acid sensing ion channel subunit 2)
- ATP2B1 (ATPase plasma membrane Ca2+ transporting 1)
- ATP6V0E1 (ATPase H+ transporting V0 subunit e1)
- AURKA (aurora kinase A)
- BAHCC1 (BAH domain and coiled-coil containing 1)
- BBIP1 (BBSome interacting protein 1)
- BCLAF1 (BCL2 associated transcription factor 1)
- BHLHE40 (basic helix-loop-helix family member e40)
- C10orf95 (chromosome 10 open reading frame 95)
- CA4 (carbonic anhydrase 4)
- CEP68 (centrosomal protein 68)
- CLPP (caseinolytic mitochondrial matrix peptidase proteolytic subunit)
- CLU (clusterin)
- COLGALT2 (collagen beta(1-O)galactosyltransferase 2)
- COPE (coat protein complex I subunit epsilon)
- CTDP1 (CTD phosphatase 1)
- CYP3A43 (cytochrome P450 family 3 subfamily A member 43)
- DICER1 (dicer 1, ribonuclease III)
- DKK3 (dickkopf Wnt signaling pathway inhibitor 3)
- DOCK9 (dedicator of cytokinesis 9)
- EIF2B3 (eukaryotic translation initiation factor 2B subunit gamma)
- EIF5B (eukaryotic translation initiation factor 5B)
- ENSA (endosulfine alpha)
- FAM149B1 (family with sequence similarity 149 member B1)
- FAM153A (family with sequence similarity 153 member A)
- FAM50A (family with sequence similarity 50 member A)
- FXYD7 (FXYD domain containing ion transport regulator 7)
- GAR1 (GAR1 ribonucleoprotein)
- GPD2 (glycerol-3-phosphate dehydrogenase 2)
- GTF3C2 (general transcription factor IIIC subunit 2)
- GZMM (granzyme M)
- HBB (hemoglobin subunit beta)
- HDAC6 (histone deacetylase 6)
- HERPUD1 (homocysteine inducible ER protein with ubiquitin like domain 1)
- HFE (homeostatic iron regulator)
- HNRNPAB (heterogeneous nuclear ribonucleoprotein A/B)
- HOXA11 (homeobox A11)
- HS6ST1 (heparan sulfate 6-O-sulfotransferase 1)
- IL16 (interleukin 16)
- IPO13 (importin 13)
- IPO9 (importin 9)
- KCNMA1 (potassium calcium-activated channel subfamily M alpha 1)
- LINC01565 (long independently transcribed non-coding RNA 1565)
- MIA2 (MIA SH3 domain ER export factor 2)
- MISP (mitotic spindle positioning)
- MPZL1 (myelin protein zero like 1)
- NOLC1 (nucleolar and coiled-body phosphoprotein 1)
- NRG1 (neuregulin 1)
- PLEKHH3 (pleckstrin homology, MyTH4 and FERM domain containing H3)
- PRAF2 (PRA1 domain family member 2)
- RUVBL1 (RuvB like AAA ATPase 1)
- SH3BP5 (SH3 domain binding protein 5)
- TBP (TATA-box binding protein)
- TFAP2A (transcription factor AP-2 alpha)
- VARS1 (valyl-tRNA synthetase 1)
- WASHC3 (WASH complex subunit 3)

Gene list: CPC014 HCC515 6H-s1017-10.0
